6hr sulindac
Rattus norvegicus, Enrichr library TG GATES 2020

Set type: genes differentially expressed in rat or human cells and tissues after a compound
Resource: https://toxico.nibiohn.go.jp/english/

Genes (292):
Abcb1a, Ablim3, Acbd4, Acox2, Acy3, Adamts7, Adgre1, Adrm1, Akap5, Ankh, Ap1s2, Apex1, Arhgef19, Armc1, Arpp19, Asf1a, Atrn, Azin1, Bfar, Btbd2, C12h12orf76, Caprin2, Carhsp1, Casp8ap2, Cbx5,
Ccar1, Ccdc127, Ccdc25, Ccdc85c, Ccdc86, Ccn2, Cd200r1l, Cd38, Cd5l, Cdk7, Cdt1, Cebpz, Cenpl, Cgn, Cgrrf1, Cisd2, Cks1b, Clcn3, Coq10b, Coq8a, Cpsf6, Creld2, Crip1, Crls1, Ctps1,
Ctr9, Cxcl12, Cxcr4, Cyp1a1, Cyp1a2, Cyp26b1, Cyp2f4, Cyp3a9, Cyp8b1, Cystm1, Dcun1d5, Ddx18, Ddx21, Dglucy, Dhx36, Dhx9, Dkk3, Dlgap1, Dnaaf9, Dnajb9, Dstl1, Dtwd2, Dvl2, E2f5, Ebf1,
Echdc3, Edc3, Eef1e1, Efr3a, Eif1a, Eif2ak3, Eif2b3, Eif2s1, Eny2, Esf1, Ext1, Extl1, Ezr, Fabp2, Fam168b, Fbxl5, Fbxo22, Fbxo33, Ferry3, Fgl2, Ftsj3, Gadd45b, Gadl1, Galm, Gar1,
Ggt5, Gin1, Gmppb, Gmps, Gnpnat1, Gnptab, Golph3l, Gpt2, Grtp1, Hars1, Hccs, Heatr3, Hirip3, Hmgcs1, Hmox1, Hopx, Hps4, Hspa13, Hspa14, Hsph1, Il1r1, Il1rap, Itga7, Jcad, Kif3c,
Kin, Klf4, Krr1, Larp4b, Leo1, Lgals3, Lgalsl, Lias, Lin9, LOC100909928, LOC102550246, LOC102553093, Lox, Lrrn4, Lrsam1, Lsm8, Ltv1, Lurap1l, Lyar, Lyst, Mafg, Magohb, Mcm4, Mcm6, Mcts2,
Me1, Med21, Med7, Mest, Mettl15, Mgat2, Mmd2, Mphosph10, Mrpl47, Msl3l2, Mtmr12, Mup4l1, Naa15, Nampt, Nars1, Ncdn, Ndufaf4, Nfkbiz, Cbfb, Nifk, Nip7, Nol8, Nolc1, Nop56, Nop58,
Nqo1, Nsmce2, Obp3, Odc1, Osbpl11, Otud1, Pabpc1l2a, Paip1, Pak1ip1, Paxip1, Pcgf6, Pcna, Pgam5, Pggt1b, Pik3ap1, Pkp2, Plaa, Plcxd2, Plek, Plpp5, Pnkd, Pno1, Rpa2, Polr1f, Ppfibp2,
Ppil3, Ppp1r2, Preb, Prelid2, Prim1, Prpf38a, Psip1, Psmb9, Psmc5, Psmd12, Ptger3, Ptgr1, Ptrh2, Rapgef4, Rbsn, Rell1, Reps2, RGD1562890, Rhob, Riok2, Riox2, Ripk2, Rnf170, Rpe, Rrp8,
S100a8, Sass6, Scn1b, Sec23b, Sez6, Sfpq, Slc10a2, Slc13a4, Slc24a4, Slc25a24, Slc30a7, Slc31a2, Slc35b1, Slc40a1, Slc5a12, Smoc1, Snrpa, Snrpb2, Spef2, Spsb1, Spsb4, Sqor, Srp9, Srsf2, Srxn1,
Stat3, Stx2, Sulf2, Swsap1, Syne2, Taf1, Tbpl1, Tex30, Tfec, Tgif1, Thnsl2, Timm8a1, Timm9, TMEM167, Tmem17, TMEM170, Tmem38b, Tmem50b, Tnfaip3, Tnrc6a, Tp53rkb, Tpm2, Tpst1, Trim36, Trim37,
Tsku, Tsr1, Ube2v2, Usp1, Utp15, Vcf2, Vill, Xiap, Xk, Yars2, Yrdc, Ythdf2, Zcrb1, Zfp292, Zfp367, Zfp467, Znhit3
